# BRD-K55722623_-666_HEPG2_6.0_h_10.0_um

Organism: Homo sapiens
Source: Harmonizome dataset LINCS L1000 CMAP Signatures of Differentially Expressed Genes for Small Molecules
Set type: small molecule perturbation
Association: gene-small molecule associations by differential expression of gene following small molecule perturbation
Measurement: gene expression by L1000 assay

Increased expression (46):
1060P11.3 ADM AKR1B10 AKR1C1 AKR1C2 ANPEP AQP1 BAG3 BLVRB CALML3 CD163 CHI3L1 DHRS9 EDN3 EPB41L3 G6PD GCLM HMOX1 HPGD HSPA1A HSPA6 KCTD5 KRT6A KRT6B KRT81
LDOC1 LGALS2 LPAR1 MATN2 ME1 PGGHG POPDC3 PRG2 PRUNE2 PSMD2 RHOC SERPINE1 SFN SFTPB SHOX2 SLC7A11 TNC TXNRD1 UCHL1 UGDH VEGFA

Decreased expression (60):
- ANOS1 (anosmin 1)
- APBB2 (amyloid beta precursor protein binding family B member 2)
- ATP6V0E1 (ATPase H+ transporting V0 subunit e1)
- CCL5 (C-C motif chemokine ligand 5)
- CD24 (CD24 molecule)
- COL10A1 (collagen type X alpha 1 chain)
- COL9A3 (collagen type IX alpha 3 chain)
- CRIP1 (cysteine rich protein 1)
- CTNNB1 (catenin beta 1)
- CTTN (cortactin)
- CYBA (cytochrome b-245 alpha chain)
- FN1 (fibronectin 1)
- FOLR1 (folate receptor alpha)
- FRZB (frizzled related protein)
- GDPD5 (glycerophosphodiester phosphodiesterase domain containing 5)
- GFUS (GDP-L-fucose synthase)
- GPM6B (glycoprotein M6B)
- GPRC5B (G protein-coupled receptor class C group 5 member B)
- HEY1 (hes related family bHLH transcription factor with YRPW motif 1)
- HNRNPL (heterogeneous nuclear ribonucleoprotein L)
- ICAM1 (intercellular adhesion molecule 1)
- IFI27 (interferon alpha inducible protein 27)
- IGL (immunoglobulin lambda locus)
- IRS2 (insulin receptor substrate 2)
- ITGA6 (integrin subunit alpha 6)
- KRT19 (keratin 19)
- LAMP5 (lysosome associated membrane protein 5)
- LGALS1 (galectin 1)
- LPL (lipoprotein lipase)
- METRN (meteorin, glial cell differentiation regulator)
- MFAP5 (microfibril associated protein 5)
- MGP (matrix Gla protein)
- NDRG2 (NDRG family member 2)
- NREP (neuronal regeneration related protein)
- PEBP1 (phosphatidylethanolamine binding protein 1)
- PHLDA1 (pleckstrin homology like domain family A member 1)
- PIP5K1B (phosphatidylinositol-4-phosphate 5-kinase type 1 beta)
- PNMA8A (PNMA family member 8A)
- PODXL (podocalyxin like)
- POSTN (periostin)
- PPFIA1 (PPFI scaffold protein A1)
- PURA (purine rich element binding protein A)
- QPRT (quinolinate phosphoribosyltransferase)
- RARRES1 (retinoic acid receptor responder 1)
- RARRES2 (retinoic acid receptor responder 2)
- RHOBTB3 (Rho related BTB domain containing 3)
- RPL37A (ribosomal protein L37a)
- SAV1 (salvador family WW domain containing protein 1)
- SERPINA3 (serpin family A member 3)
- SFRP4 (secreted frizzled related protein 4)
- SLC39A6 (solute carrier family 39 member 6)
- SOD2 (superoxide dismutase 2)
- SRSF6 (serine and arginine rich splicing factor 6)
- TF (transferrin)
- TFF3 (trefoil factor 3)
- TGFBR2 (transforming growth factor beta receptor 2)
- THBS2 (thrombospondin 2)
- TLE1 (TLE family member 1, transcriptional corepressor)
- TSPYL5 (TSPY like 5)
- UBE2E3 (ubiquitin conjugating enzyme E2 E3)
